Organism: Homo sapiens
Source: Harmonizome dataset Tahoe Therapeutics Tahoe 100M Perturbation Atlas
Set type: drug perturbation
Association: gene-drug perturbation associations by differential expression of gene following drug perturbation
Measurement: gene expression by RNA-seq

Increased expression (100):
PDE4D, FTH1, MCL1, PM20D1, FTL, GAPDH, DOCK4, FNDC3B, WWOX, POTEF, GRAMD1B, SEMA3C, PCBP2, SLC2A3, SMOC1, ITGB1, CCNL1, BNIP3L, PFN1, EEF1A1, HNRNPC, PPP3CA, RPL3, ELL2, BMP6,
FOSB, ZFAND3, RTN4, ARHGAP26, TBC1D8, P4HB, PDLIM5, PTP4A1, IMMP2L, BRD2, GBE1, PKM, MYH9, SAMD4A, GALNT2, HNRNPA1, SPRED2, FLNA, VMP1, EDIL3, GLS2, POLR2A, BZW2, PDE8A, VEZT,
ZNF292, RUNX1, TPM3, ARIH1, ADAM9, APLP2, ATXN1, OSBPL9, FMNL2, NFAT5, ATP11A, MGAT5, MTMR3, PPFIBP1, EEF2, PTPRM, PABPC1, NR4A2, PDE10A, MSN, YBX1, EIF5, MAML3, HSPA8, ZSWIM6,
PDIA6, CNOT1, COPA, UBASH3B, DNAJC1, MRTFA, DIAPH1, MYOF, CDK2AP2, RNF145, ABL2, SHC1, KIAA0319, SFPQ, AGAP1, PLS3, TPD52, YAP1, FGB, NXF1, DENND4A, TIPARP, PPP1R15A, CITED2, ZNF277

Decreased expression (100):
VIM, MT2A, IER3, HSP90AA1, AKAP12, TM4SF1, TXNRD1, CAVIN1, ACTG1, ERBIN, TPT1, STC1, PTMA, HDAC9, COXFA4L3, ERO1A, LDHA, SLC38A2, HSPA5, CYP1B1, EIF1, RAD21, AHNAK, MTHFD1L, RSL1D1,
TOP2A, KCNQ5, RPS27A, RPL37A, IGF2, SRGAP1, EGFR, ARPC2, SERPINE2, ACTR2, BABAM2, S100A6, KIF5B, CAP1, RPL23, MAP3K20, WDR43, KPNB1, RPS24, THBS1, TPM4, ENO1, RPS8, HNRNPU, BZW1,
RPL31, IGFBP4, AK1, MYL12A, KDM3A, CALM1, CALM2, VDAC1, XRCC5, YWHAB, S100A10, SYNE2, RAB10, PATJ, HLA-B, MYL12B, NAP1L1, NRG1, MAP4K5, RPL34, CXCL8, ZFHX3, SEPTIN7, SRGN, ACACA,
HLA-E, VCL, MAP1B, ZMYND8, TRIP11, RASAL2, CDK12, PGK1, EIF3E, RPL26, SVIL, CFLAR, RPL11, CHD9, HMGA2, SLC25A37, BICC1, ARHGEF28, CENPF, CLIP1, SH3KBP1, YWHAE, TFPI2, LRRFIP1, BIRC3

Gene set: Folic acid_NCI-H2030
Folic acid perturbation in NCI-H2030 cell line (Tahoe Therapeutics)
